# Acetaminophen-1950 uM in DMSO-Rat-Primary rat hepatocytes-1d

Organism: Rattus norvegicus
Source: Enrichr library DrugMatrix
Set type: genes differentially expressed in rat or human cells and tissues after a compound
Resource: https://ntp.niehs.nih.gov/drugmatrix/

Up-regulated or higher (256):
A2m, Abcc1, Acaa1b, Acaa2, Acadl, Acadvl, Acd, Acss2, Adora3, Ahcy, Akr7a3, Alb, Aldh3a2, Amfr, Anapc5, Ap2m1, Apoa2, Arl2bp, Atg12, Atp5f1a, Atp5f1c, Atp5mc3, Atp6v0b, Brd2, Bsg,
C13h1orf115, C18h18orf32, C1h19orf12, C1qa, C1qb, C1qc, Carhsp1, Ccl2, Ccl20, Ccng1, Cd74, Cdc50a, Cdk11bl1, Cfap20, Chkb, Churc1, Cisd1, Clp1, Cltc, Cmtr1, Cnn3, Cops4, Cops6, Creld2, Crym,
Csde1, Cxcl1, Cxcl10, Cxcl11, Cxxc5, Ddi2, Ddx54, Decr1, Degs1, Dennd5a, Desi2, Diaph1, Dnajc3, Dot1l, Dus1l, Dusp2, Dynll2, Eef2, Eif3a, Eif3h, Emc10, Ephx1, Ephx2, Fads3, Fam111a,
Fbxo7, Fbxo9, Fcna, Fem1b, Fetub, Flna, Fxyd2, Gadd45a, Galnt2, Gc, Gda, Glod5, Gphra, Gpnmb, Gpr21, Grn, Gss, Gsta3, H1f0, Habp4, Hadh, Hbs1l, HIST1H4B, Hmga2, Hnrnpm,
Hspa5, Hspa8, Hspbp1, Immt, Ing4, Ints13, Irf1, Isyna1, Itih3, Kcna2, Kdelr2, Pnp, Larp4b, Lcn2, Ldha, LOC100910973, LOC120102456, Lrpap1, Lrpprc, Manf, Mbd3, Mdh2, Med1, Mogs, Mpc1,
Mrfap1, Mrpl10, Mrpl16, Mrpl28, Mrpl41, Mrps7, Mterf4, Mxd4, Ncln, Ndfip1, Ndufa3, Ndufb10, Ndufb11, Nek7, Nek9, Nit1, Nlgn2, Nomo1, Npc2, Nptn, Nqo1, Nupr1, Os9, Osgin1, Pacc1,
Palm2akap2, Papola, Park7, Pbld1, Pdia3, Pdia4, Pecr, Pgam1, Phpt1, Pigr, Plat, Pnpla2, Popdc2, Prelid1, Prkar1a, Prps1, Psma4, Psmb3, Psmb4, Psmb7, Psmd13, Psmd3, Psmd4, Psme1, Psme4,
Ptpn11, Pts, Pxmp4, Pygo2, Rab11a, RGD1561117, RGD1565157, Rhog, Rmnd5a, Rnasek, Rnf181, Rnf19a, Rpl23, Rpl32, Rps10, Rps11, Rps15, Rps20, Rps3a, Rps5, Rps6, Rps8, Rraga, Rtcb, Sar1b,
Sdcbp, Sdf2l1, Secisbp2l, Sephs2, Sft2d2, Slc25a4, Smim14, Smpd1, Snx3, Sod1, Son, Srp72, Srsf11, Srxn1, Stat2, Stat3, Sub1, Sypl1, Syvn1, Tacr1, Taldo1, Tardbp, Tcp1, Tecpr1, Tgoln2,
Tmed9, Tmem128, Tmem14c, Tmem150a, Tmem256, Tmem41a, Tmem50a, Tnfrsf12a, Tsc22d4, Tspan3, Ttc19, Tubb4b, Tyrobp, Ube2b, Ube2g2, Ubl3, Ubr4, Uqcrh, Urod, Usp5, Vps51, Vrk3, Wbp1l, Wbp2, Wdr13,
Wsb2, Yipf1, Zbtb7a, Zdhhc16, Zfp598, Zfp644

Down-regulated or lower (344):
Abcb11, Acad8, Acta1, Acy1, Adh1c, Adi1, Adm, Adss2, Adtrp, Aifm1, Ak3, Akr1a1, Alg5, Anpep, Anxa5, Apcs, Apoa1, Apoa5, Apoc1, Arl6, Asgr1, Atp5f1d, Atp5mc1, Atp5mc2, Atp5pb,
Atp5po, Atp6v1c1, Avpr1a, Azgp1, Azi2, Babam1, Babam2, Bcap31, Bex3, Bri3, Btf3, Bzw1, C1h11orf58, C2, C4bpa, C4bpb, Ca3, Cacul1, Calm2, Camk1, Cav1, Cavin3, Ccn2, Cd14, Cd1d1,
Cd63, Cdh17, Cdipt, Cdv3l1, Ces1c, Cfi, Cfl1, Cidea, Cideb, Cldn3, Clu, Cnih4, Cnn2, Cnp, Cnppd1, Col4a1, Commd8, Comt, Cops9, Cpb2, Crb3, Cryab, Csrp1, Cstb, Ctsd,
Cxcl16, Cxcl9, Cyb5a, Cycs, Cyp1a2, Cyp2c11, Cyp2c22, Cyp3a18, Cyp3a23-3a1, Dars1, Ddx42, Dhrs1, Dio3, Dnase2b, Dnlz, Dpp4, Dram2, Dsp, Dstn, Dync1i2, Ebpl, Echs1, Egln1, Eif2s1, Eif2s2,
Eif4ebp1, Eif5, Enpp3, Epcam, Ethe1, Fads1, Fam32a, Fat1, Fcf1, Fhl2, Fkbp1a, Fth1, Gabarap, Gamt, Gars1, Gbe1, Gdi2, Gldc, Glmp, Glul, Gmfg, Gnb1, Gsta2, Gstm1, Gstp1,
Guk1, Gusb, Haao, Havcr1, Hikeshi, Hmg20b, Hmgn1, Hmgn3, Hmox1, Hnrnpa1, Hnrnpk, Hp, Hprt1, Hsd17b6, HSD3B, Hsd3b7, Hspb8, Hspe1, Iah1, Ibsp, Iftap, Ilk, Irf7, Itgb1, Itpa,
Jade1, Jup, Klc1, Klf6, Lcat, Ldhd, Lgals3, Lgals3bp, Litaf, LOC120101643, LOC684894, Lsm5, Lsr, Macroh2a1, Mal2, Maob, Marcksl1, Mat2b, Mfge8, Mgat4b, Mgmt, Mrpl11, Mrpl15, Mrpl17, Mrps12,
Mrps16, Mrps23, Mrps24, Mrto4, Msmo1, Mtch2, Myadm, Myh9, Ndrg1, Nedd4, Nedd8, Nek6, Net1, Nfe2l2, Nifk, Ninj1, Nipsnap3a, Nme1, Nme2, Npm1, Nr1h3, Nrep, Nxt1, Oas1k, Osbpl9,
Ostf1, P4hb, Pah, Pawr, Pcbp1, Pdcd6ip, Pdcl3, Pdlim1, Pdlim5, Pfdn1, Pgls, Pgrmc1, Phb2, Phlda3, Pitpnb, Pkig, Plaa, Plcg1, Plg, Plin3, Plk2, Pmpca, Pmvk, Pon1, Ppp1r14a,
Ppp2cb, Ppp2r1b, Prdx1, Prdx2, Prdx4, Proc, Psme2, Ptgr1, Puf60, Pum3, Rab17, Rab4a, Rab6a, Rack1, Ran, Rarres2, Rbis, Rbm3, Rbp1, Rbpms2, Rcbtb2, Rexo2, RGD1561181, RGD1564906, Rhoc,
Rnf10, Rnh1, Rpl10, Rpl10a, Rpl12, Rpl29, Rpl39, Rps17, Rps19, Rpsa, Rras, Rsl1d1, S100a16, Sae1, Sdf4, Sec11a, Sec22b, Selenbp1, Selenof, Selenoh, Selenop, Selenow, Septin2, Serbp1, Serpina10,
Serpina3c, Serpina3m, Serpina3n, Serpinb9, Sh3bgr, Shmt2, Skap2, Slc16a3, Slc22a1, Slc22a18, Slc25a10, Slc25a3, Slc2a1, Slc2a2, Slc35f5, Slc3a2, Slc48a1, Snrnp27, Sod2, Sorbs2, Sox4, Spp2, Sptbn1, Srd5a1, Stmn1,
Suclg1, Tagln, Tbca, Tceal8, Tceal9, Tent2, Tes, Tfg, Tgm2, Thada, Timcc, Timm23, Tjp2, Tmed7, Tmem147, Tmem205, Tmem254, Tmem43, Tmpo, Tnfrsf9, Tns1, Tpm4, Trappc1, Tsc22d1, Tubb5,
Txndc12, Ube2r2, Ubqln1, Ugp2, UGT1A6, Urah, Usp18, Usp3, Vmp1, Vps72, Vps9d1, Vtn, Wdr1, Wfdc2, Ybx3, Ythdf3, Ywhah, Zfp219, Zfp36l1
